Organism: Homo sapiens
Source: Enrichr library LINCS L1000 Chem Pert Consensus Sigs
Set type: genes differentially expressed after treatment with a drug or compound
Resource: https://maayanlab.cloud/sigcom-lincs/#/Download

Up-regulated or higher (244):
YME1L1, GANAB, TARDBP, PDLIM5, MEIS1, ANP32A, ACTR2, LONP1, PRAME, MAP7, SLC37A4, RAD23B, U2AF1, EXT1, TIMM22, HNRNPA1, FSD1, FXYD2, HNRNPA0, HSP90B1, ARNT2, EPCAM, ERAP2, ACTC1, KCNK3,
SLC3A1, DIPK1A, CSRP1, MEIS2, ANO1, TMED9, PTK7, PLOD2, COL4A3, GYS1, SH3BGRL, NDRG1, IL4R, PRKACB, MCM3, SMC1A, PFKL, AK4, TMEM158, KIF5C, TOP2A, FXYD6, LMO4, GBP1, PMM2,
LMNB1, IGFBP1, UBE2G2, P4HB, CKB, ANP32E, TPI1, ALDH1B1, ALDH8A1, GALNT3, EMX2, CCDC47, ZNF274, YWHAQ, PDE10A, DMXL2, CDC25B, PYCR1, ANKRD10, LRIG1, ZWINT, PPIB, CYP2A6, TGFB1I1, LMNB2,
TAF15, FUS, GRB14, CUX1, PFKP, NHP2, CEP55, TKT, F12, KCTD3, TARP, ACSL1, ROR2, SNRPE, FEN1, TARBP1, VLDLR, RAN, DES, CAPN6, KCNH2, RPA2, CRP, SOCS2, TNIK,
TCAF1, KDM1A, ASPM, RACGAP1, LPCAT1, GYS2, RRBP1, GNAS, LIG1, SEC24D, PLOD1, ANXA3, INSM1, CD40, RFC2, CTBP2, GALNT12, NCKAP1L, MLPH, CALD1, SEMA4D, C9, GRIA2, MSL1, DLST,
CENPF, GUCY1A1, PDIA3, SLC25A6, USP48, DPYSL3, PDLIM7, PFKM, EIF4A1, LONP2, SVIL, PIP5K1A, RRM2, SRSF1, NUSAP1, CHTOP, RNF167, DNAJC7, TRAPPC3, TAGLN2, SLCO1B3, ISOC2, IGSF3, TUBA1A, CLSTN1,
HSD17B6, PNMA2, HDAC6, NBEA, IGFBP2, TRAF5, EPHX2, KIF20A, CDH16, TYMS, MTCL1, MPHOSPH8, PSIP1, GSTP1, SRD5A1, SLC38A4, PDE8B, FABP6, ESPL1, GATA6, PRPF19, PRMT1, ANXA6, SUCLG2, HOXA10,
PBX1, HMGB2, NCAM1, ACTN1, TFF1, EXPH5, PCP4, APOF, TDO2, PAPSS2, FBXL12, FKBP4, TMSB15A, MAGEA6, PHB2, ADGRA3, TRIB2, PDAP1, MAP3K5, FLNA, NUCKS1, DPYD, BCHE, PRUNE2, PCNT,
DDAH1, HNRNPAB, FOLR1, GREB1, GNPTAB, C7, CYP2E1, MYH10, DIO1, PCSK1, CPE, ENPEP, NEK2, PAX5, LDHB, CCL5, TSPYL5, MTHFD1, GALNT14, KIF14, WEE1, DNAJA3, PODXL, PRSS21, BEX3,
RUFY3, GOLM1, ITPR1, HPN, PTGER4, HYOU1, HIRA, TBL1X, APP, PRC1, TGM2, EDEM1, SPINT2, SRRM2, GLB1L2, ENO2, PRKCB, KCNMB1, CCL19

Down-regulated or lower (245):
ABCA8, ABHD3, ACTA2, ADD3, ADGRG2, ADH5, ADIRF, ADM, AGT, AHR, AKR1B10, AKR1C1, AKR1C2, AKR1C3, ANPEP, ANXA1, ANXA4, AQP1, AQP3, AREG, ARID5B, ASPA, ASS1, ATF3, ATP1A2,
BAALC, BCL3, BEX1, BHLHE41, CA2, CA4, CCN2, CCNG2, CD36, CD69, CD9, CDKN1A, CEACAM6, CEBPB, CGRRF1, CHAC1, CHIC2, CHMP6, CLDN5, CLEC2B, CLEC3B, CLIC5, COL11A1, COMP, COX7A1,
COXFA4, CRABP2, CREM, CRIP1, CRYAB, CST1, CXCL14, CXCL8, CYB5R4, CYP4B1, DAAM2, DCK, DDX3Y, DHDDS, DHRS2, DHRS3, DHRS9, DKK1, DKK3, DNAJB4, DNAJB9, DOK5, DUSP11, DUSP6, EFHD1,
EIF1AY, ELL2, ELOVL5, EMP1, EMP2, ENPP1, ETHE1, EVI2A, F13A1, FABP4, FCGBP, FEZ2, FGF13, FGFR3, FKBP1B, FN1, FRZB, GALC, GJA1, GOLT1B, GPC3, GRB7, HBB, HEY1, HMOX1,
HSD17B2, HSPA2, HSPA8, HSPB8, ID1, ID3, IFI27, IFI6, IFIT1, IFNGR1, IGFBP6, IKZF1, IL1R1, IMPA1, INHBB, ITGA6, ITGB4, ITM2A, JPT1, KCNJ2, KDM5D, KRT14, KRT17, KRT20, KRT23,
KRT5, KRT6B, LAGE3, LBH, LCN2, LEPROTL1, LGALS3, LIPA, LMBRD1, LMCD1, LPAR1, LPAR6, LPL, LTBP1, LXN, LY96, LYPLA1, MAB21L2, MAMLD1, MAN1A1, MAP1LC3B, MCUR1, MDFIC, MDK, MGST3,
MMD, MPC2, MT1E, MT1M, MT1X, MUC2, MXRA5, NAT1, NDUFB5, NEBL, NFU1, NOTCH1, NPY1R, NTRK2, OSBPL3, OXA1L, PCOLCE, PDLIM1, PEG10, PFDN4, PLAAT3, PLAT, PLAU, PLIN2, PPARG,
PPBP, PRR5L, PSMD10, PTPRZ1, QKI, RAB11FIP1, RARRES1, REEP5, RGCC, RGS2, RNASE1, RNFT1, RPA3, RPS4Y1, RPS6KA2, S100A10, S100A2, S100A8, S100A9, S100B, S100P, SC5D, SCGB2A2, SCRG1, SERPINA1,
SERPINA5, SERPINF1, SGK1, SLC30A1, SLK, SMAD7, SNAI2, SPINK1, SPP1, SPRED2, SPRY1, SQOR, SQSTM1, SST, STK17A, SWAP70, SYBU, TAC1, TBX3, TF, TFPI2, TGFBI, TGFBR2, TGIF1, THBS2,
THY1, TIMP3, TIPARP, TM4SF1, TMEM126B, TMEM47, TMEM70, TMT1A, TOB1, TP53I3, TRIM22, TRIM29, TSC22D3, TSPAN13, TUBB2A, TXNDC9, UPP1, VSNL1, VWA5A, YPEL5

Gene list: MK-0812
